# DPPE

Organism: Homo sapiens
Source: Enrichr library LINCS L1000 Chem Pert Consensus Sigs
Set type: genes differentially expressed after treatment with a drug or compound
Resource: https://maayanlab.cloud/sigcom-lincs/#/Download

Up-regulated or higher (247):
ABCG2, ADAMTS5, AGPAT1, AHSP, ALAS2, ALDOB, AMDHD2, ANPEP, AOC1, APOB, AQP1, ARF3, ARG1, ARHGAP6, ARHGEF3, ARID4B, ASRGL1, ATP6V0D1, BCR, BPHL, BRD4, C2CD2, C7, CALML5, CBX6,
CCL2, CCL21, CCN3, CCR2, CDC42EP4, CDK5, CENPE, CEP57, CHGA, CHN1, CHST2, CKB, CLASRP, COL21A1, COL4A2, CSGALNACT1, CST3, CTSA, CTSC, CTSH, CWH43, CX3CL1, CXCL12, CXCL6, CYC1,
DCLK1, DEFA4, DEFB1, DEGS1, DMTN, DNAJA3, DPP4, DSC1, E2F2, EDN3, EGR3, EHBP1L1, EHD3, EIF3D, ELP1, EMILIN1, ENDOD1, ENPP2, EPHX2, EPS8, F2RL1, F5, FABP1, FAM171A1, FAXDC2,
FDPS, FHIT, FILIP1L, FOXC1, FUCA1, GABRP, GALNT3, GANAB, GNA11, GREB1, GRIA2, GRN, GSTA1, GULP1, GYPC, HBB, HEBP1, HEPH, HERC6, HEXA, HLA-B, HMBS, HMGA1, HMGCS1, HOXB6,
HS3ST1, HSPA8, IDI1, IFIT1, IL13RA1, IL17RB, IL33, INSIG1, IQSEC1, IRF8, IRF9, ITM2C, ITPRID2, JAG1, KCNJ16, KCNN2, KCTD12, KDELR1, KLF4, KLK2, KLK3, KRT2, L1CAM, LAPTM4B, LBH,
LDLR, LGALS2, LPAR6, LRIG1, MAF, MAFB, MAGED1, MAPK13, MAPKAPK2, MATN2, MBOAT7, MED15, MMP7, MRPS2, MS4A3, MSMB, MT1E, MT1F, MT1G, NAV3, NCAM1, NEFH, NEO1, NID1, NKX3-1,
NPTXR, NR2F2, NRGN, NT5DC2, NUDT4, NUP85, NUSAP1, NVL, OLFM4, ORC1, P4HTM, PBK, PCBP2, PEX3, PFDN5, PFKM, PHB2, PHLDA2, PI4KA, PID1, PIEZO1, PLA1A, PLBD1, PLCB1, PLIN2,
PLN, PLPP1, POF1B, PPOX, PPP3CA, PRDX2, PRKCA, PRR15L, PTCH1, PTP4A3, PTPN3, PUF60, PXMP2, RALGDS, RELN, RFC5, RNASET2, ROBO1, SAMHD1, SATB2, SCGB1A1, SCML1, SDC2, SERPINF1, SFRP1,
SH3GLB2, SHROOM2, SLC11A2, SLC22A4, SLC25A5, SLC2A4RG, SLC30A1, SLC3A1, SLC44A4, SLC4A4, SLC5A1, SLIT2, SMAD3, SMTN, SNAP25, SORD, SORL1, SOX9, SQLE, SSX2IP, STAR, STUB1, SUCLG2, SULT1C2, SYT1,
TARP, TBC1D4, TBXA2R, TGFBI, TGFBR2, TIAM1, TIMELESS, TIMM9, TJP2, TM9SF3, TNFRSF21, TNFSF10, TOR3A, TRIB2, TSPAN8, TTC3, UCP2, VPS51, WNT5A, XK, ZC3HAV1, ZNF467

Down-regulated or lower (247):
ABLIM1, ACAA2, ACKR3, ACSL1, ACTA2, ADAM12, ADGRG2, ADGRG6, ADM, AEBP1, AGPAT2, AHNAK2, ALDH3A2, AMOTL2, ANG, ANGPTL4, ANXA1, ARHGDIB, ARPP19, ASAP2, ASPN, ATF3, ATP1A2, ATP8B1, AUTS2,
BGN, BTK, C1QA, C1QB, C1QTNF3, CACNA2D2, CASP2, CAST, CAV1, CBX1, CCN1, CD52, CD83, CD99, CDC20, CDO1, CEACAM6, CFD, CHAC1, CHEK1, CHI3L1, CILP, CLU, COL11A1, COL1A2,
COL3A1, COL5A2, COL5A3, COL8A2, COMP, COQ8A, COTL1, COX7A2, CREB1, CREM, CRIPT, CRISP3, CSRP1, CTSZ, CX3CR1, CXCL10, CXCL14, CXCL9, CYB5R2, CYP1A1, CYP26B1, DDHD2, DDIT3, DDR2, DDX3Y,
DEPP1, DIP2A, DKK1, DNAJC12, DUSP1, ECM1, EFHD1, EIF1AY, EZR, FABP4, FABP5, FABP7, FBLN2, FBXO2, FGG, FN1, FST, FSTL1, G0S2, GNE, GPM6B, GPR37, GPRC5A, GRK5, GRP,
GSTP1, HACD2, HCLS1, HES1, HILPDA, HLA-DPB1, HLA-DQA1, HOPX, HPX, HSPA5, IGFBP6, IL13RA2, IL1A, IL1RN, IL33R, INHBA, ITGB1, ITM2A, JADE3, JAKMIP2, KCNJ2, KDM5D, KDSR, KIAA0753, KLF10,
KLK12, KLK13, KRT14, KRT19, KRT7, LAIR1, LCK, LOX, LPCAT1, LPL, LRRC15, LYPLA1, MALL, MAP7, MCTP1, MFAP2, MMP12, MMP3, MREG, MRPS16, MSN, MXRA5, MYL12A, NCKAP1L, NIP7,
NPR3, NR1D2, NRN1, PAX6, PIP, PITX1, PLAAT3, PLAAT4, PLIN1, PLOD2, PLS3, PODXL, POSTN, PPFIA1, PPM1B, PPP1R3C, PRDX1, PRKD3, PRPSAP2, PRR11, PSMD10, PTHLH, PTP4A1, PTPRC, QKI,
RAC2, RASGRP1, RB1, RBM34, RBP4, RCAN1, RGCC, RGS1, RHOH, RNF13, RP2, RPS4Y1, S100A10, SAMSN1, SAT1, SCD, SCGB2A2, SERPINB9, SERPING1, SH3BGRL3, SH3BP4, SHB, SIRT3, SKP1, SLC25A14,
SLC2A3, SLC35G2, SLN, SLPI, SNAPC1, SNX10, SNX11, SOX10, SPINK1, SPINK2, SPINT2, SPRR1A, SPRR1B, SPRR3, SRC, SRD5A1, SRPX2, STC2, SULF1, SWAP70, TAGLN, TF, TFPI2, TMEM47, TMPRSS11E,
TNFAIP6, TNFSF4, TOPORS, TOX, TPD52, TPD52L1, TSC22D3, TSPO, TUBB2B, TVP23B, TYROBP, UCHL1, WIPF1, YRDC, ZBTB10, ZBTB38, ZEB2, ZFAND5, ZNF160, ZNF586, ZNF652, ZNF721
